Organism: Mus musculus
Source: Enrichr library HDSigDB Mouse 2021
Set type: gene signatures collected for Huntington's disease research
Resource: https://www.hdinhd.org/

Genes (90):
- Bag3 (BCL2-associated athanogene 3)
- Gas1 (growth arrest specific 1)
- Zfp90 (zinc finger protein 90)
- Ankrd34a (ankyrin repeat domain 34A)
- Jmjd6 (jumonji domain containing 6)
- Nppc (natriuretic peptide type C)
- Shf (Src homology 2 domain containing F)
- Klhdc9 (kelch domain containing 9)
- Dll1 (delta like canonical Notch ligand 1)
- Ahsa1 (AHA1, activator of heat shock protein ATPase 1)
- Dedd2 (death effector domain-containing DNA binding protein 2)
- Fubp1 (far upstream element (FUSE) binding protein 1)
- Chrm4 (cholinergic receptor, muscarinic 4)
- Myo1d (myosin ID)
- Zbed3 (zinc finger, BED type containing 3)
- Swt1 (SWT1 RNA endoribonuclease homolog (S. cerevisiae))
- Dnajb4 (DnaJ heat shock protein family (Hsp40) member B4)
- Unc45b (unc-45 myosin chaperone B)
- Fkbp4 (FK506 binding protein 4)
- Npas3 (neuronal PAS domain protein 3)
- St13 (suppression of tumorigenicity 13)
- Ptbp1 (polypyrimidine tract binding protein 1)
- Hspa1l (heat shock protein 1-like)
- Slc5a3 (solute carrier family 5 (inositol transporters), member 3)
- Mboat7 (membrane bound O-acyltransferase domain containing 7)
- Plod1 (procollagen-lysine, 2-oxoglutarate 5-dioxygenase 1)
- Cct6a (chaperonin containing TCP1 subunit 6A)
- Ctr9 (CTR9 homolog, Paf1/RNA polymerase II complex component)
- Zfand2a (zinc finger, AN1-type domain 2A)
- Hspa4l (heat shock protein 4 like)
- Ubqln1 (ubiquilin 1)
- Nle1 (notchless homolog 1)
- Phlda2 (pleckstrin homology like domain, family A, member 2)
- Hspa1b (heat shock protein family A (Hsp70) member 1B)
- Stip1 (stress-induced phosphoprotein 1)
- Cdcp1 (CUB domain containing protein 1)
- Itgb2l (integrin beta 2-like)
- Dlk2 (delta like non-canonical Notch ligand 2)
- Herc4 (hect domain and RLD 4)
- Mest (mesoderm specific transcript)
- Il5 (interleukin 5)
- Gprasp1 (G protein-coupled receptor associated sorting protein 1)
- Cct7 (chaperonin containing TCP1 subunit 7)
- Hspe1-rs1 (heat shock protein 1 (chaperonin 10), related sequence 1)
- Lrat (lecithin-retinol acyltransferase (phosphatidylcholine-retinol-O-acyltransferase))
- Aldh3a2 (aldehyde dehydrogenase family 3, subfamily A2)
- Plekhf2 (pleckstrin homology and FYVE domain containing 2)
- Phlda1 (pleckstrin homology like domain, family A, member 1)
- Cct3 (chaperonin containing TCP1 subunit 3)
- Plekho2 (pleckstrin homology domain containing O2)
- Atad2 (ATPase family, AAA domain containing 2)
- Hmox1 (heme oxygenase 1)
- Dgkk (diacylglycerol kinase kappa)
- Tmem33 (transmembrane protein 33)
- Parp9 (poly (ADP-ribose) polymerase family, member 9)
- Cybc1 (cytochrome b 245 chaperone 1)
- Slc29a3 (solute carrier family 29 (nucleoside transporters), member 3)
- Dnajb1 (DnaJ heat shock protein family (Hsp40) member B1)
- Cnpy4 (canopy FGF signaling regulator 4)
- Arhgap28 (Rho GTPase activating protein 28)
- Mgat5b (mannoside acetylglucosaminyltransferase 5, isoenzyme B)
- Gsc (goosecoid homeobox)
- Ptges3 (prostaglandin E synthase 3)
- Hspa1a (heat shock protein family A (Hsp70) member 1A)
- Dennd5b (DENN domain containing 5B)
- Mrps6 (mitochondrial ribosomal protein S6)
- Chordc1 (cysteine and histidine rich domain containing 1)
- Tmed8 (transmembrane p24 trafficking protein 8)
- Trib1 (tribbles pseudokinase 1)
- Dnaja1 (DnaJ heat shock protein family (Hsp40) member A1)
- Nrk (Nik related kinase)
- Bpifa2 (BPI fold containing family A, member 2)
- Fhod1 (formin homology 2 domain containing 1)
- Lin7b (lin-7 homolog B, crumbs cell polarity complex component)
- Sphk2 (sphingosine kinase 2)
- P4ha1 (procollagen-proline, 2-oxoglutarate 4-dioxygenase (proline 4-hydroxylase), alpha 1 polypeptide)
- Hsp90aa1 (heat shock protein 90, alpha (cytosolic), class A member 1)
- Adgra2 (adhesion G protein-coupled receptor A2)
- Znfx1 (zinc finger, NFX1-type containing 1)
- Dlg2 (discs large MAGUK scaffold protein 2)
- Scamp3 (secretory carrier membrane protein 3)
- Umps (uridine monophosphate synthetase)
- Hsph1 (heat shock 105kDa/110kDa protein 1)
- Serpinh1 (serine (or cysteine) peptidase inhibitor, clade H, member 1)
- Ccdc117 (coiled-coil domain containing 117)
- Heatr5a (HEAT repeat containing 5A)
- Hspd1 (heat shock protein 1 (chaperonin))
- Hspb1 (heat shock protein family B (small) member 1)
- Rbm8a2 (RNA binding motif protein 8A2)
- Cacybp (calcyclin binding protein)

Gene list: Genes Up-Regulated By HSP90 Inhibitor In Quadriceps Of WT Mice GSE95602
Study: GSE95602
